# LMAN2

Organism: Homo sapiens
Source: CM4AI KOLF21J CRISPRi Gene Perturbation Atlas, Harmonizome

Up-regulated genes (243):
MAP3K5, ADIRF, H3-5, REEP1, PDCD1LG2, ZNF639, NLRP14, SLC15A4, ZSWIM9, CPLX1, ZBTB3, C20orf173, SEMA4F, P2RY11, STOML1, IFIT2, MED14, ASB9, CHCT1, UNC5A, MEAF6, DRP2, PLN, TACR2, SCN11A,
ELOVL7, CYP4A22, TMEM94, ASIC3, CD27, PCDHA1, DNAH8, EVI2B, PCDHAC1, RAMACL, ADGRG3, TCAP, ALLC, PDGFB, SIX2, GNB1, CLDN22, MC1R, SPATA4, RPL23, LOC124906010, FNDC9, MCF2L2, SLC38A2, IL17D,
APELA, MYH2, COXFA4L2, IFI16, IL2RB, NYAP2, PALD1, SSBP3, LUC7L, SYT6, TMEM255A, CTXN2, ARL6IP1, PTPN9, UPK3BL1, RASGRP4, LMO1, TAS2R10, GPRASP2, TRIM21, FMOD, ABCB11, ARHGEF38, ZNF471, ZFP57,
PCDHB6, C2orf42, VSIG10L2, PCDHGA9, BTNL3, NHLRC4, MUSK, SEPTIN12, RAP2C, TOMM20L, CCR10, LRRK2, CLEC4C, CALHM2, PAPSS1, PSORS1C1, TMPRSS15, PJVK, ANXA13, TMEM184A, GRTP1, IL31RA, DRD4, LYL1, SLC52A1,
RNF183, ASXL1, CD101, GBP6, KHDC1L, ETV1, RRN3, VCX3B, HAPLN2, ACTL8, DNAJC5G, GDPD4, LPO, DPYSL3, SCMH1, CORO1A, P2RX7, ACOT12, ARL4C, CCDC194, OPLAH, TMEM158, SERINC4, C1QTNF1, ZIC4,
VIT, BMX, NPBWR2, STK31, ZNF541, GPR20, PTHLH, ARMCX5-GPRASP2, ICA1L, CABP1, AIPL1, GAB1, CCDC74B, MGAT4D, EIF4E3, IMPG2, KCTD4, DOP1A, TBXA2R, KRABD2, PLB1, FICD, HLA-DMB, LTB, SPINK6,
EGR3, SCNN1B, TMEM135, SH3TC2, SULT6B1, PCDHA4, GABRA1, ABCA12, HPGDS, TBC1D3L, ZNF492, ULK4, DKK1, STAU1, GLT6D1, CSE1L, CATSPERZ, C8orf48, TMEM235, ATOH8, STKLD1, EVPLL, MACO1, REP15, SYTL3,
PSG6, GJA4, PCDHB9, GPAT3, SCN2B, ADAMTSL5, LETM2, DLGAP1, PDPK1, LYPD5, EPHA3, CA7, AMDHD1, SCRG1, C1orf202, SPMIP11, GALR3, CLNK, RBPJL, DGAT2L6, ABCA13, GJC2, SERTM1, VN1R1, ZDHHC11B,
POSTN, ZNF619, NPPA, SIX3, ITGAD, LGALS12, DEFB134, MPL, RIMKLA, SIRPB2, RFPL3, PADI3, HES2, TENT5B, MFSD2A, PANK4, GDPGP1, BIK, RBL2, SLC5A7, H4C13, RASL12, LAYN, USP9X, MST1,
MT1M, DLK1, WDR5, FAM221B, COL9A2, KPNA1, TAS1R1, LARS1, QRFPR, GREM2, SLC5A12, MYOC, OTX2, PRG4, HLA-G, IL9R, TEX19, SLC35D3
